Organism: Rattus norvegicus
Source: Enrichr library DrugMatrix
Set type: genes differentially expressed in rat or human cells and tissues after a compound
Resource: https://ntp.niehs.nih.gov/drugmatrix/

Up-regulated or higher (289):
Irf2bpl, Mgst1, S100a9, Cisd2, Rpp14, Rtl8a, Alas2, Plpp3, Ergic1, Itm2c, Pln, Timm8a1, Ddi2, Nudt4, Trappc5, Tmem256, Acss2, Tsen34, Cipc, Mrpl16, Nr0b2, Bgn, C17h6orf62-ps1, Wdfy1, Slc6a8,
Laptm4b, Fitm2, Pnpla2, Mylk3, Rpl39, Rbm25l1, Ints13, Got2, Cpne3, Clic2, Mef2a, Dst, Copz1, Immt, Hspa5, Nap1l4, Scn7a, Ednrb, Srrm2, Myh11, Rhoa, Clu, Emc3, Sln, Dync1li2,
Lgals3, Ppp3ca, Tmcc2, Lamp1, Mapk8ip1, Desi2, Retsat, Usp7, Cisd1, Ckm, Inha, Jade1, Palm2akap2, Stx4, Pdlim5, Creg1, Pdpk1, Ybx1, Tob2, Optn, Slc4a4, Usp2, Rps8, Tor1aip1, Pcmtd2,
Reg3g, Klf4, Hipk2, Rps19, Wbp1l, Gnao1, Eif3a, Rtn4, Rxrg, Acadl, Mrpl43, Plcd1, Ca3, Lmo4, Tcf4, Casq2, Gda, Bcas2, Cdk19, Tubb4b, Cops9, Ak3, Wbp2, Tsn, Ube2g1,
Rock2, Vwf, Cul3, Hip1, Hectd1, Zeb1, Rps20, Lamp2, Phospho1, S100a4, Myl3, Tpt1, Alox15, Rnf10, Camk2g, Oxr1, Atp5f1a, Psma4, Qki, Ccnt2, Myo9b, Ypel3, Ppp1r18, Pecr, Park7,
Arl6ip5, Dgat2, Enpp2, Klf6, Maf, Ybx3, Lrp1, Fhl1, Cdc42, Zbtb7a, Pck1, Nf1, Trio, Ccnd2, Pcmtd1, Csde1, Ahdc1, RT1-Da, Mrpl18, Ccdc86, Btf3, Itgb1bp2, Kcnk3, C1qc, Tnpo3,
Gpatch8, Rarres2, Nlgn2, Hspa13, Eps8, Pdia3, Inpp4b, Sorbs1, Gpihbp1, Ehd4, Bckdhb, Plac8, Glul, Dlc1, Ikzf5, Ctdsp1, Tcp1, Tns1, Gpr21, Eln, Pgap2, Abcb10, Cd36, Myadml2, Yme1l1,
Spon1, Bzw2, Nfib, Gja1, Popdc2, Secisbp2l, C1qb, Sod2, Cavin1, Pxmp4, Mrpl45, Tyrobp, Nnt, Rps11, Rasa1, Stat3, Tmed9, Mpp1, Ccni, Trim72, Hacd2, Cacna2d1, Fasn, Cbx6, Map3k12,
Pccb, Pde4b, Nap1l1, Cidea, Txn1, Nt5e, Lrg1, Ddx6, Cnppd1, Snw1, Abcc1, Psmd4, Cdc50a, Igfbp5, Sertad2, Anp32e, Cxxc5, Hprt1, Magt1, Papola, Tsc22d4, Hspa8, Tpm2, Rgs5, Ube2g2,
Bnip3l, Anp32a, Npy, C1qa, Lman1, Bmpr2, Ppp2ca, Apoe, Ldb3, Ddx24, Ccn3, Slc25a4, Cd48, Rbbp7, Tagln, Wls, Brd2, Acsl1, Cd63, LOC690109, Ccng1, Paics, Add3, Cpt1b, Camk2n1,
Mxd4, Mgp, Atp5mc3, Stx7, Rsad2, Nit1, Cdh13, Klf9, Srsf5, Rpl23, Bcr, Ube2b, Rnf114, Alcam, Pyroxd2, Slc25a20, Cyp51, Aoc3, Rabl6, Etfb, Ucp1, Mtdh, Ndufb5, Atp2b1, Msi2,
Tmem38a, Serping1, Cnot8, Dcn, Txlnb, Socs2, Prph, Pi16, Swi5, Ttn, Spop, Kmt5a, Cpd, Hspb7

Down-regulated or lower (311):
Abra Acaa2 Acadm Acads Acadvl Acot13 Acta1 Actn2 Adamts1 Adora3 Adsl Akr1b1 Akt1 Alas1 Aldh6a1 Ankrd13c Apln Apoo Aqp7 Araf Arhgap21 Arid2 Arl2bp Asic3 Atf3
Atp5f1d Atp5mc1 Atp5mf Atp5pb Atp5po Bag1 Bmal1 Bola3 Bpnt1 Bri3 Bsg Btg2 C1qbp Calm2 Capg Capn15 Card19 Cav1 Ccdc141 Ccl2 Ccn2 Cd74 Cdkn1a Chchd3 Chd4
Chpt1 Churc1 Ciapin1 Cisd3 Cmbl Coa5 Col4a5 Col6a1 Col6a3 Coq10a Coq3 Coq7 Cox14 Cox5a Cox7a2l Cox7b Cox8b Cryab Crym Cs Csrp3 Ctbp1 Cycs Decr1 Dek
Dennd2b Dennd5a Depp1 Dhrs7c Dlat Dnaja2 Dnajc15 Dnpep Dot1l Dpp4 Dram2 Dsp Dusp3 Eef1g Eif2s2 Eif4a1 Ephx2 Fam111a Fam120a Fbxw5 Fh Fhl2 Fkbp1a Fmc1 Fos
G0s2 Gadd45a Gclm Gfm1 Glod5 Gpx3 Grpel1 Gspt1 Gstp1 Habp4 Hacd1 Hadhb Hcfc1r1 Hdip1 Hhatl Hmga2 Hnrnpk Hnrnpm Hopx Hrc Hsbp1 Hspb6 Hspb8 Hspe1 Ibsp
Idh3a Ifrd1 Inhbe Iqsec2 Jun Kcna2 Kdelr2 Kgd4 Kiaa1191 Kmt2b Lamb1 Lamtor1 Ldaf1 Ldha Ldhal1 Ldhb Lmcd1 Lmod2 Lrpprc Ltap1 Luc7l2 Mag Man1c1 Map2k5 Mavs
Mcee Mcrip2 Mdh1 Mdh2 Med1 Micos10 Mlip Mpc1 Mrpl15 Mrpl17 Mrpl27 Mrpl28 Mrps23 Mrps30 Mrps33 Mrps35 Msl3 Mtus1 Mtx2 Myadm Myh9 Ndufa10l1 Ndufa3 Ndufaf8 Ndufb10
Ndufb11 Ndufb8 Ndufs2 Ndufs6 Ndufs7 Ndufv2 Nexn Nid2 Nipsnap1 Nit2 Nme2 Nptxr Nrep Oas1b Ola1 P4hb Pabir1 Papss1 Pcolce Pcsk6 Pcsk7 Pdcd6 Pdk4 Pdlim1 Penk
Pgam1 Pgk1 Phb2 Pklr Pkp2 Pla2g5 Plat Plec Plpbp Plpp7 Popdc1 Ppa1 Ppfibp1 Ppif Ppp1cb Ppp1cc Prdx1 Prdx2 Prps1 Psma6 Psmc4 Psme1 Ptcd3 Ptpn11 Rab3a
Rack1 Raly Ran Rangrf Rbm10 Rbpms Retreg1 RGD1561181 Rheb Rnpep Rpl29 Rpl32 Rpl35a Rps10 Rps17 Rps3a Rps6 Rpsa Rrad Rraga Sar1b Schip1 Sdhd Selenof Septin2
Sert1 Sh3bgr Slain2 Slc16a1 Slc25a3 Slc38a2 Slc4a1ap Smad5 Smim7 Smyd2 Snrnp27 Sparc Sparcl1 Spink8 Sptbn1 Stmn1 Strn4 Sub1 Suclg1 Sulf2 Tacr1 Tagln2 Tfrc Tgm2 Timm10
Timm17a Timm23 Tle5 Tmed2 Tmem134 Tmem14c Tmem222 Tmem65 Tmem82 Tnfrsf12a Tnfsf12 Tnni3 Tpd52l1 Tpm1 Tpm4 Tppp3 Trak2 Trappc2 Tsc22d1 Tspan12 Tuba1b Ugp2 Uqcrc2 Uqcrh Uso1
Usp14 Vdac3 Vegfa Vegfb Wdr83os Wsb2 Xirp1 Ywhag Ywhah Zfp36 Zfp638

Gene list: Celecoxib-400 mg/kg in Corn Oil-Rat-Heart-5d
